Set: ADAM15
Species: Homo sapiens
Database: Harmonizome dataset CM4AI KOLF21J CRISPRi Gene Perturbation Atlas
Description: ADAM metallopeptidase domain 15. The protein encoded by this gene is a member of the ADAM (a disintegrin and metalloproteinase) protein family. ADAM family members are type I transmembrane glycoproteins known to be involved in cell adhesion and proteolytic ectodomain processing of cytokines and adhesion molecules. This protein contains multiple functional domains including a zinc-binding metalloprotease domain, a disintegrin-like domain, as well as a EGF-like domain. Through its disintegrin-like domain, this protein specifically interacts with the integrin beta chain, beta 3. It also interacts with Src family protein-tyrosine kinases in a phosphorylation-dependent manner, suggesting that this protein may function in cell-cell adhesion as well as in cellular signaling. Multiple alternatively spliced transcript variants encoding distinct isoforms have been observed. [provided by RefSeq, Jul 2008] (NCBI Entrez Gene Database, 8751)
Set type: gene perturbation
Association: gene-gene perturbation associations by differential expression of gene A following perturbation of gene B
Measurement: gene expression by RNA-seq

Increased expression (249):
TLR7, PCDHB6, SLC17A8, PDYN, PCDHGB1, OR10AG1, RS1, CD300LF, MAPK11, DES, CXCR6, POSTN, APOH, MRLN, ZPLD1, GABRA4, CNGB1, DNAJC5G, CDKN2B, PFKFB1, ASB5, NRROS, TLX3, TREML1, MYOM3,
C11orf87, GYPB, LIM2, MYOM2, REN, SAG, UMODL1, OR2T8, SPAG8, OR6J1, ADGRG7, HRG, GPT, CD33, ISLR2, HMX3, CYP27B1, MLN, DLL4, OR1C1, GPR101, FOXG1, ACOT12, BMP5, CPLX3,
OR4D9, PNLIPRP2, C1QTNF9, CATSPER3, CD79A, TRIM60, MAP1LC3C, PTTG2, ARHGDIB, GPR4, SRPX2, FAM90A11, TMEM235, LRIT3, C1QL4, SAA2, APOBEC4, AWAT2, TLR6, IL5, C1orf162, CACNA1S, CFHR4, SIX2, PON1,
CASP4, PCDHGB3, SLC22A8, LRRC14B, RXFP2, PAX8, SLC22A13, MS4A5, BSND, UGT2A1, UPK3A, ELF5, CST11, ZACN, LRRD1, SLC5A1, ZNF492, FBXL8, TUBB1, TEX12, SLC32A1, MSANTD5, KLF2, DEFB109B, CDHR5,
CCDC9B, GSTA1, KLHL6, NR5A1, CERKL, EDN3, HAMP, BRDT, NT5C1B, CABP7, HP, TRADD, SPATA4, TAF7L, CHST5, SST, PRDM9, TUBB8B, GARIN4, DHH, H4C14, SEC14L3, CCL17, MUCL1, ENTPD8,
CGB3, FAM209A, VXN, LRRC15, NPBWR1, PYHIN1, KRT17, LONRF3, AGRP, GBP3, KCNJ15, CX3CR1, LIMS3, CHRM4, REELD1, FUT6, NUTM2D, PSORS1C1, WNT10B, ZNF831, OR51Q1, CCDC166, MT3, CISH, PLA2G4E,
PLA2G4D, FADS6, SMYD1, CYBB, GPR50, BARHL2, SPMAP2, HSFX4, TAS2R46, DDX4, VCX3B, TIGD3, CKM, SLC43A2, SAPCD1, GJB7, STIM2, PRDX2, CIBAR1, TSPAN4, ISG20, LMBRD2, DGKD, TMEM164, CLPX,
HSD17B8, POLR2K, SPSB2, SLC4A1AP, IL32, MAD2L1, PRPH2, PLGLB1, SPRR2F, POU5F2, LOXL4, KLHDC8A, GRK7, DDX47, AXDND1, SERTM1, GPR12, ZNF518B, C17orf75, COX8C, GPSM3, CEP20, RUSF1, PYCR3, PPOX,
ZNF639, DAAM2, SHROOM3, RASD1, SGO2, DHX16, AP5Z1, EXOSC5, GPR161, MOB3A, BCL10, FAM219B, RNF31, BCKDHA, PRKD3, BRAP, SIK2, EDIL3, UBE2G2, METTL26, RHPN2, F2R, CALM1, PSMB3, ZFP3,
THSD1, PRR5, HS6ST2, ZNF383, DMC1, TMEM14B, TCEAL8, STAMBP, ARIH1, KATNB1, POLR2J, MRPS11, GTF2B, SLC5A10, TRIM54, DNAH1, DDX24, LMO4, ACTC1, VPS72, IQCK, PSMB10, FAM161A, ZBTB41

Decreased expression (123):
- SPATA45 (spermatogenesis associated 45)
- NXPH4 (neurexophilin 4)
- CD4 (CD4 molecule)
- OR56A3 (olfactory receptor family 56 subfamily A member 3)
- RSPH1 (radial spoke head component 1)
- FPR3 (formyl peptide receptor 3)
- ZGLP1 (zinc finger GATA like protein 1)
- CMKLR2 (chemerin chemokine-like receptor 2)
- ZNF350 (zinc finger protein 350)
- CASP10 (caspase 10)
- BTBD19 (BTB domain containing 19)
- IL17REL (interleukin 17 receptor E like)
- MYOT (myotilin)
- TMIGD2 (transmembrane and immunoglobulin domain containing 2)
- GREM1 (gremlin 1, DAN family BMP antagonist)
- TRPM2 (transient receptor potential cation channel subfamily M member 2)
- GLRA1 (glycine receptor alpha 1)
- MUC20 (mucin 20, cell surface associated)
- NPIPA8 (nuclear pore complex interacting protein family member A8)
- CARMIL3 (capping protein regulator and myosin 1 linker 3)
- PROZ (protein Z, vitamin K dependent plasma glycoprotein)
- PGA5 (pepsinogen A5)
- PTPRH (protein tyrosine phosphatase receptor type H)
- ERAS (ES cell expressed Ras)
- HMGCLL1 (3-hydroxy-3-methylglutaryl-CoA lyase like 1)
- WNT3A (Wnt family member 3A)
- PAX3 (paired box 3)
- SPEGNB (SPEG neighbor)
- MAMDC4 (MAM domain containing 4)
- S100A14 (S100 calcium binding protein A14)
- TEX19 (testis expressed 19)
- FCRLB (Fc receptor like B)
- DAPL1 (death associated protein like 1)
- NIPAL4 (NIPA like domain containing 4)
- SHOX2 (SHOX homeobox 2)
- DPM3 (dolichyl-phosphate mannosyltransferase subunit 3, regulatory)
- CLEC18B (C-type lectin domain family 18 member B)
- TEX29 (testis expressed 29)
- ACSS3 (acyl-CoA synthetase short chain family member 3)
- SPARCL1 (SPARC like 1)
- H1-1 (H1.1 linker histone, cluster member)
- EIF2B3 (eukaryotic translation initiation factor 2B subunit gamma)
- CMTR1 (cap methyltransferase 1)
- CXorf38 (chromosome X open reading frame 38)
- CYP4X1 (cytochrome P450 family 4 subfamily X member 1)
- KPNB1 (karyopherin subunit beta 1)
- UNC5D (unc-5 netrin receptor D)
- GPR37 (G protein-coupled receptor 37)
- FAM169A (family with sequence similarity 169 member A)
- ANKRD39 (ankyrin repeat domain 39)
- STAG1 (STAG1 cohesin complex component)
- TEDC2 (tubulin epsilon and delta complex 2)
- FAM241B (family with sequence similarity 241 member B)
- SOX10 (SRY-box transcription factor 10)
- PFKFB4 (6-phosphofructo-2-kinase/fructose-2,6-biphosphatase 4)
- IMPDH2 (inosine monophosphate dehydrogenase 2)
- CEP70 (centrosomal protein 70)
- CNTROB (centrobin, centriole duplication and spindle assembly protein)
- HCFC1 (host cell factor C1)
- DLGAP4 (DLG associated protein 4)
- CYTH2 (cytohesin 2)
- FRRS1 (ferric chelate reductase 1)
- KIF15 (kinesin family member 15)
- HLA-DQB1 (major histocompatibility complex, class II, DQ beta 1)
- MYH14 (myosin heavy chain 14)
- KEAP1 (kelch like ECH associated protein 1)
- ARPP19 (cAMP regulated phosphoprotein 19)
- IGF2BP1 (insulin like growth factor 2 mRNA binding protein 1)
- PARK7 (Parkinsonism associated deglycase)
- SULT1A2 (sulfotransferase family 1A member 2)
- MAMLD1 (mastermind like domain containing 1)
- HYOU1 (hypoxia up-regulated 1)
- PTH2R (parathyroid hormone 2 receptor)
- CD86 (CD86 molecule)
- LDAH (lipid droplet associated hydrolase)
- NBPF14 (NBPF member 14)
- MEPCE (methylphosphate capping enzyme)
- CCDC92 (coiled-coil domain containing 92)
- SOX12 (SRY-box transcription factor 12)
- STAT6 (signal transducer and activator of transcription 6)
- MALL (mal, T cell differentiation protein like)
- SETBP1 (SET binding protein 1)
- ICA1 (islet cell autoantigen 1)
- PALD1 (phosphatase domain containing paladin 1)
- CYP2J2 (cytochrome P450 family 2 subfamily J member 2)
- TREH (trehalase)
- SUSD2 (sushi domain containing 2)
- PKD1L1 (polycystin 1 like 1, transient receptor potential channel interacting)
- TRIM16 (tripartite motif containing 16)
- RAB42 (RAB42, member RAS oncogene family)
- CHD4 (chromodomain helicase DNA binding protein 4)
- CREB1 (cAMP responsive element binding protein 1)
- DUSP26 (dual specificity phosphatase 26)
- ADRA2A (adrenoceptor alpha 2A)
- CRPPA (CDP-L-ribitol pyrophosphorylase A)
- PAAF1 (proteasomal ATPase associated factor 1)
- LMBRD1 (LMBR1 domain containing 1)
- TBC1D14 (TBC1 domain family member 14)
- TNFAIP8L2-SCNM1 (TNFAIP8L2-SCNM1 readthrough)
- CD302 (CD302 molecule)
- ZFP1 (ZFP1 zinc finger protein)
- MIA2 (MIA SH3 domain ER export factor 2)
- MRPS18C (mitochondrial ribosomal protein S18C)
- SLC25A22 (solute carrier family 25 member 22)
- SLC19A3 (solute carrier family 19 member 3)
- FAM120B (family with sequence similarity 120 member B)
- COG4 (component of oligomeric golgi complex 4)
- LHX4 (LIM homeobox 4)
- COX11 (cytochrome c oxidase copper chaperone COX11)
- DPH2 (diphthamide biosynthesis 2)
- CCDC150 (coiled-coil domain containing 150)
- NFXL1 (nuclear transcription factor, X-box binding like 1)
- SKA3 (spindle and kinetochore associated complex subunit 3)
- ANKRD36 (ankyrin repeat domain 36)
- PTPRO (protein tyrosine phosphatase receptor type O)
- ZNF253 (zinc finger protein 253)
- RUMY2 (RUMY family member 2)
- RAB28 (RAB28, member RAS oncogene family)
- CYB561D2 (cytochrome b561 family member D2)
- LRRC37A3 (leucine rich repeat containing 37 member A3)
- MINK1 (misshapen like kinase 1)
- CGRRF1 (cell growth regulator with ring finger domain 1)
- RASGRF1 (Ras protein specific guanine nucleotide releasing factor 1)
